Organism: Homo sapiens
Source: Enrichr library LINCS L1000 CRISPR KO Consensus Sigs
Set type: genes differentially expressed after knockdown, knockout, mutation or overexpression of the named gene
Resource: https://maayanlab.cloud/sigcom-lincs/#/Download

Up-regulated or higher (246):
PBX3, RRAGD, SLC7A11, BEX4, STAT3, XPO7, QPRT, ADAT1, EPS8L1, POGLUT2, KIF2C, CAP2, CDKN1A, ANKRD11, BSG, HLA-F, CRABP2, IRF7, POLD4, CRYAB, PLIN3, SST, FBLN5, SCARB1, RFTN1,
HSPB1, WIF1, SEMA3B, TPBG, PFKFB3, LDLR, DLK1, PXDN, ETFB, HLA-B, WNK1, SSBP2, BAX, HSPA8, GAB2, TFAP2C, ADGRE1, CDC34, DNMT3A, MBOAT7, BCAT1, PLCB1, TNNC1, KLK13, CX3CL1,
HERC5, NID1, GNAS, AQP3, CD53, RASSF2, CKM, SLC2A3, OSBPL2, TNFRSF21, IFRD2, BST2, TJP3, OXTR, HMOX1, RRAS2, MYL1, IFIT3, PDZK1IP1, BID, DES, KPNB1, PELI1, FAM50A, DHRS2,
ZMAT3, MAL, SLN, ASAP1, UBXN7, CHAC1, ACTN4, RRP12, RRAD, LPL, SPRR2B, FLRT3, SULT1A2, MMD, CDKN1C, ECM1, FDXR, GPC3, NLRP2, HEY1, ITM2A, MALT1, RBPMS, HS2ST1, AMDHD2,
TFF2, KRT18, ANXA3, ZYX, LAMA2, TNIP1, KLHL41, PAK1, NOLC1, APOA1, MAGEA4, NES, LPIN1, ISG20, MAP7D1, LMCD1, TNFRSF1B, CES1, CRISP3, ZNF185, ACTG2, CRCT1, SEZ6L2, UCP2, MX1,
ACTA1, MAGEA6, LAPTM4B, CPD, BEX3, TICAM1, THBS4, CYB5R2, HSPH1, PEG3, ALDOA, NCOA1, PIM1, TNNC2, SNAP25, STXBP2, SIRT3, RBMS1, MYL2, FMO2, BRD4, POR, KCNJ16, IFIT1, S100A7,
PLBD1, EEF1A2, CTSZ, APOBEC3A, CDV3, IGSF3, FOLR1, MAGEA1, FPGS, LGALS3BP, LASP1, FLII, RHOF, GDE1, ATP1A1, TNFAIP3, IGF2BP3, EPS8L2, IL6ST, PDK4, LRRFIP1, ISG15, MMP3, SGK1, ADGRE5,
PCSK1N, TNFSF13, SULT1A1, UPP1, KLF6, FHL1, COL6A1, PER1, ABLIM1, HLA-C, MARCKS, AFP, ADM, COL15A1, ZNF91, AHCYL1, MVP, MYBL2, S100A10, JPT1, PLOD3, TWF2, SPRR3, RHCG, KRT7,
RTN2, TM4SF1, CLIC3, MAPKAPK2, MAGEA3, PAF1, TNNI1, SYNGR3, DDX21, EDN3, ATF3, IL32, PLEKHJ1, TPM4, TFF1, PDE8B, MGLL, CNN2, MKNK2, ACAA1, CDIPT, CRK, COL9A3, FABP4, HOMER1,
MAGEA12, AKIRIN1, TLR4, NELL2, S100P, SLC67A1, JAK1, CD36, TNNI2, NEU1, AGT, GBP2, PODXL, HSPD1, HACD1, RAB11FIP1, SERPINA1, PSCA, SFRP1, ACTC1, HSP90AA1

Down-regulated or lower (244):
ABCC4, ADAM28, ADAMDEC1, ADH1C, ADIRF, AGTR1, AHNAK2, ALOX5, ANKRD49, AOC1, AP5M1, APOBEC3G, APOC1, ARG1, ARHGAP22, ARMCX5, ASF1A, ASPN, ATF1, BANK1, BCHE, BMI1, BNIP3, BPHL, CCL19,
CCL20, CD177, CD9, CDC42EP3, CDCA4, CDH1, CDKN3, CEACAM8, CENPU, CHEK2, CHI3L1, CKS2, CNN3, CNTNAP2, COMMD8, COMP, COXFA4L2, CP, CPA3, CPB1, CST7, CSTA, CTBP2, CTSK, CXCL10,
CXCL11, CXCL13, CXCL9, CYB5A, CYP1B1, CYP2A6, CYP2C8, CYP39A1, CYP4F3, DBF4, DCK, DCN, DCXR, DEGS1, DERA, DNAJA3, DNASE1L3, DOCK4, DPM3, DUT, ECI2, ECM2, EEF1E1, EIF1AY, ELOVL5,
EMP3, ENPP4, FADS2, FAM3C, FBXO28, FBXO3, FBXO5, FCER1A, FCGR2B, FIS1, FMO3, FRZB, FXYD1, GALNT1, GCLC, GLO1, GLUD1, GNG10, GPNMB, GPX2, GSAP, GSTO1, GZMK, HAUS3, HBB,
HLA-DQA1, HMGB2, HMGB3, HMGN5, HPGDS, HSD11B1, HSPA13, HTRA1, IDO1, IL33, IL7, ING3, INSIG1, IPO13, ITGB3BP, JAG1, JCHAIN, KAT2B, KCND3, KDM5D, KIAA0930, KLHDC2, KLK2, KLK3, KMO,
LBR, LGR5, LPAR1, LPAR6, LSM2, LUC7L3, LUM, MAD2L1, MAT2A, MCM6, MGAT2, MINPP1, MIOS, MMP1, MMP13, MMP9, MPC2, MYBL1, NAV3, NBL1, NDUFB7, NDUFB8, NEO1, NFATC3, NKX3-1,
NME5, NMU, NPC2, NPY, NSL1, NUPR1, NUSAP1, NVL, OLFM4, OPN3, PAK1IP1, PCK1, PECR, PFDN5, PID1, PIKFYVE, PLA2G12A, PLA2G7, PLEKHF2, PLN, POLE2, PON2, PON3, PPA2, PPP3CA,
PRC1, PRKACB, PRKAR2B, PTK2, PTK2B, PTP4A2, PYROXD1, RAB13, RACGAP1, RAPGEF5, RARRES1, RDH11, RNASE1, RNF144A, RPA3, RPS4Y1, RTN1, RWDD1, SAR1B, SC5D, SCD, SCN3A, SCRG1, SERPINF1, SGMS1,
SH3BGRL, SLC14A1, SLC26A2, SLC37A4, SLC38A4, SLC38A6, SLC44A4, SMPDL3A, SNAI2, SNRPG, STEAP1, STK26, SYNE1, TDO2, TFR2, TGFBI, TGM2, THAP10, THAP12, TIMM22, TIMP3, TLR3, TM9SF3, TMEM106C, TMEM14A,
TMEM14B, TMSB15A, TPD52, TPSAB1, TPSB2, TRIB2, TSPAN7, TXNL1, UAP1, UGCG, VCAM1, VEGFA, VRK1, WDR7, WFDC2, ZBTB18, ZBTB20, ZCCHC10, ZDHHC6

Gene list: METTL7A
